Organism: Homo sapiens
Source: Harmonizome dataset Tahoe Therapeutics Tahoe 100M Perturbation Atlas
Set type: drug perturbation
Association: gene-drug perturbation associations by differential expression of gene following drug perturbation
Measurement: gene expression by RNA-seq

Increased expression (100):
PTMA, AREG, HSPA5, P4HA1, ANXA1, HSP90B1, CD36, RPS12, RPS6, HSP90AB1, NPM1, EIF1, NAP1L1, RPS3, TAF1D, RPL12, FLOT1, IER3, GBE1, EREG, RPS2, PPP2R2A, RPLP1, TPT1, OXR1,
ERO1A, GOLGA4, RPL26, DDIT4, HSP90AA1, TMSB10, RPL18, RAB1A, RPS8, ZFP36L1, PDE4B, RPS29, HILPDA, GNAT3, PNISR, RPL11, PRRC2C, PGK1, OGA, SLMAP, KTN1, RPS19, RPS13, SQSTM1, KDM3A,
RSRC2, KMT2E, RPL31, NAMPT, RPL37A, SFXN1, GDF15, RPL34, RNF145, GARS1, ARL6IP1, MXI1, BRWD1, KMT2C, ARRDC3, NUCKS1, CDC73, MT2A, RPL19, USP53, LDHA, RPL32, ACBD3, ELP2, MIS18BP1,
EIF3A, FXR1, MTDH, PPP2R5E, EIF3E, SET, TRA2A, RPS27A, BIRC3, KLF5, ZNF292, RPL37, PUM2, RAB6A, RACK1, RPS17, ENO1, RPS25, RPL36, ELF3, UBE2E1, LUC7L3, RPL9, BNIP3L, SNX6

Decreased expression (100):
PHLDA1, EGR1, HMGA2, IMMP2L, SLC2A1, RAD51B, EGFR, LAMA4, RCOR1, LMO7, VCL, CD55, ITPKC, FRAS1, LAMC2, AKAP13, JARID2, HMGA1, NTSR1, VTI1A, YAP1, BCL2L1, DOCK5, LOC112694756, SPATA13,
ZNRF3, FERMT1, ATXN1, FHL2, LRP8, MPRIP, FHIT, NAALADL2, ITGB4, TNS3, FAT1, EPHA2, EEF2, ACTN4, SEPTIN9, TEAD1, SGPP2, CMIP, MTHFD1L, PRRC2B, HDAC4, KRT8, ITGA2, PATJ, AGAP1,
SERPINB1, NIBAN2, SKAP1, ZBTB7C, OSBPL10, FAF1, DUSP4, ANXA11, CTDSPL, MKI67, GATAD2A, EXOC4, LOC102724023, SRRM2, EVA1C, GPHN, MBOAT2, FTH1, IGSF9B, TCF7L2, SMAD3, KRT18, SND1, THSD4, WARS1,
BICD1, MARK3, RERE, AGO2, NCEH1, UGGT2, IARS1, SLC12A2, SCD, PTEN, NR4A1, TRRAP, PPP3CA, EFNB2, SLCO4A1, SNX9, KIAA0040, MAML3, PARD3B, MTUS1, TXNRD1, PTPRG, SH3RF2, ABR, TENM3

Gene set: Fostamatinib (disodium hexahydrate)_SW48
Fostamatinib (disodium hexahydrate) perturbation in SW48 cell line (Tahoe Therapeutics)
